Organism: Homo sapiens
Source: Harmonizome dataset Tahoe Therapeutics Tahoe 100M Perturbation Atlas
Set type: drug perturbation
Association: gene-drug perturbation associations by differential expression of gene following drug perturbation
Measurement: gene expression by RNA-seq

Increased expression (100):
- DST (dystonin)
- MT2A (metallothionein 2A)
- HSP90AB1 (heat shock protein 90 alpha family class B member 1)
- HSP90AA1 (heat shock protein 90 alpha family class A member 1)
- GBE1 (1,4-alpha-glucan branching enzyme 1)
- BIRC3 (baculoviral IAP repeat containing 3)
- RPS8 (ribosomal protein S8)
- PSD3 (pleckstrin and Sec7 domain containing 3)
- CAPRIN2 (caprin family member 2)
- RPL12 (ribosomal protein L12)
- TXNIP (thioredoxin interacting protein)
- PABPC1 (poly(A) binding protein cytoplasmic 1)
- BNIP3L (BCL2 interacting protein 3 like)
- MT1X (metallothionein 1X)
- SPAG9 (sperm associated antigen 9)
- RPS12 (ribosomal protein S12)
- MACF1 (microtubule actin crosslinking factor 1)
- KCNMA1 (potassium calcium-activated channel subfamily M alpha 1)
- EEF1A1 (eukaryotic translation elongation factor 1 alpha 1)
- RPL26 (ribosomal protein L26)
- JUN (Jun proto-oncogene, AP-1 transcription factor subunit)
- SOD2 (superoxide dismutase 2)
- HNRNPA2B1 (heterogeneous nuclear ribonucleoprotein A2/B1)
- SLK (STE20 like kinase)
- P4HA1 (prolyl 4-hydroxylase subunit alpha 1)
- PHLDA1 (pleckstrin homology like domain family A member 1)
- HSPA8 (heat shock protein family A (Hsp70) member 8)
- FTH1 (ferritin heavy chain 1)
- DSCAM (DS cell adhesion molecule)
- FNIP1 (folliculin interacting protein 1)
- AHNAK (AHNAK nucleoprotein)
- TPT1 (tumor protein, translationally-controlled 1)
- TM4SF1 (transmembrane 4 L six family member 1)
- EIF2AK2 (eukaryotic translation initiation factor 2 alpha kinase 2)
- TPM3 (tropomyosin 3)
- DNAJC5 (DnaJ heat shock protein family (Hsp40) member C5)
- CXCL8 (C-X-C motif chemokine ligand 8)
- MCTP1 (multiple C2 and transmembrane domain containing 1)
- ERO1A (endoplasmic reticulum oxidoreductase 1 alpha)
- ARRDC3 (arrestin domain containing 3)
- APLP2 (amyloid beta precursor like protein 2)
- KTN1 (kinectin 1)
- EEF2 (eukaryotic translation elongation factor 2)
- PRELID2 (PRELI domain containing 2)
- ENO1 (enolase 1)
- EREG (epiregulin)
- MT1E (metallothionein 1E)
- ZSWIM6 (zinc finger SWIM-type containing 6)
- SON (SON DNA and RNA binding protein)
- TTC3 (tetratricopeptide repeat domain 3)
- SVIL (supervillin)
- EEF1G (eukaryotic translation elongation factor 1 gamma)
- EMP1 (epithelial membrane protein 1)
- P4HB (prolyl 4-hydroxylase subunit beta)
- LDHA (lactate dehydrogenase A)
- ZBTB38 (zinc finger and BTB domain containing 38)
- ADM (adrenomedullin)
- ANGPTL4 (angiopoietin like 4)
- EIF4A2 (eukaryotic translation initiation factor 4A2)
- ANKRD36 (ankyrin repeat domain 36)
- HDAC9 (histone deacetylase 9)
- SQSTM1 (sequestosome 1)
- PRKCE (protein kinase C epsilon)
- CSMD3 (CUB and Sushi multiple domains 3)
- PPP1R15A (protein phosphatase 1 regulatory subunit 15A)
- RPL18 (ribosomal protein L18)
- RAPH1 (Ras association (RalGDS/AF-6) and pleckstrin homology domains 1)
- NT5E (5'-nucleotidase ecto)
- ZDHHC14 (zDHHC palmitoyltransferase 14)
- DPYD (dihydropyrimidine dehydrogenase)
- KRT18 (keratin 18)
- MGAT5 (alpha-1,6-mannosylglycoprotein 6-beta-N-acetylglucosaminyltransferase)
- GOLGB1 (golgin B1)
- OAS3 (2'-5'-oligoadenylate synthetase 3)
- POFUT4 (protein O-fucosyltransferase 4)
- VEGFC (vascular endothelial growth factor C)
- SPTAN1 (spectrin alpha, non-erythrocytic 1)
- AKAP9 (A-kinase anchoring protein 9)
- CANX (calnexin)
- KMT2E (lysine methyltransferase 2E (inactive))
- ITGB1 (integrin subunit beta 1)
- NFKB1 (nuclear factor kappa B subunit 1)
- IQCJ-SCHIP1 (IQCJ-SCHIP1 readthrough)
- ANK2 (ankyrin 2)
- ADAR (adenosine deaminase RNA specific)
- SCD (stearoyl-CoA desaturase)
- PTPN12 (protein tyrosine phosphatase non-receptor type 12)
- MTR (5-methyltetrahydrofolate-homocysteine methyltransferase)
- UACA (uveal autoantigen with coiled-coil domains and ankyrin repeats)
- KLF6 (KLF transcription factor 6)
- PDIA4 (protein disulfide isomerase family A member 4)
- LPP (LIM domain containing preferred translocation partner in lipoma)
- CD44 (CD44 molecule (IN blood group))
- IMMP2L (inner mitochondrial membrane peptidase subunit 2)
- SLCO1B3 (solute carrier organic anion transporter family member 1B3)
- MEF2A (myocyte enhancer factor 2A)
- PLK2 (polo like kinase 2)
- AREG (amphiregulin)
- ANKRD12 (ankyrin repeat domain 12)
- RAB27B (RAB27B, member RAS oncogene family)

Decreased expression (100):
- TMSB10 (thymosin beta 10)
- PTMA (prothymosin alpha)
- VIM (vimentin)
- HSPA5 (heat shock protein family A (Hsp70) member 5)
- GPRC5A (G protein-coupled receptor class C group 5 member A)
- FTL (ferritin light chain)
- POTEF (POTE ankyrin domain family member F)
- DLG1 (discs large MAGUK scaffold protein 1)
- TXNRD1 (thioredoxin reductase 1)
- SMURF2 (SMAD specific E3 ubiquitin protein ligase 2)
- RPS24 (ribosomal protein S24)
- ACTG1 (actin gamma 1)
- SEMA3A (semaphorin 3A)
- ZMYND8 (zinc finger MYND-type containing 8)
- TP63 (tumor protein p63)
- RPL31 (ribosomal protein L31)
- RPL35A (ribosomal protein L35a)
- RPLP1 (ribosomal protein lateral stalk subunit P1)
- CAVIN1 (caveolae associated protein 1)
- NFAT5 (nuclear factor of activated T cells 5)
- EGR1 (early growth response 1)
- WSB1 (WD repeat and SOCS box containing 1)
- VDAC1 (voltage dependent anion channel 1)
- LOC112694756 (uncharaterized LOC112694756)
- HNRNPH1 (heterogeneous nuclear ribonucleoprotein H1)
- ERRFI1 (ERBB receptor feedback inhibitor 1)
- KDM3A (lysine demethylase 3A)
- GNAS (GNAS complex locus)
- RPL36A (ribosomal protein L36a)
- GAPDH (glyceraldehyde-3-phosphate dehydrogenase)
- SLC25A36 (solute carrier family 25 member 36)
- KHDRBS1 (KH RNA binding domain containing, signal transduction associated 1)
- EIF1 (eukaryotic translation initiation factor 1)
- HLA-B (major histocompatibility complex, class I, B)
- SRGAP1 (SLIT-ROBO Rho GTPase activating protein 1)
- SGK1 (serum/glucocorticoid regulated kinase 1)
- GNB1 (G protein subunit beta 1)
- FBXO11 (F-box protein 11)
- RPL7A (ribosomal protein L7a)
- TOP1 (DNA topoisomerase I)
- PPP2R2A (protein phosphatase 2 regulatory subunit Balpha)
- WARS1 (tryptophanyl-tRNA synthetase 1)
- RPL38 (ribosomal protein L38)
- RPL28 (ribosomal protein L28)
- EHBP1 (EH domain binding protein 1)
- ANKRD11 (ankyrin repeat domain 11)
- BIRC6 (baculoviral IAP repeat containing 6)
- TOMM20 (translocase of outer mitochondrial membrane 20)
- IL1RAPL1 (interleukin 1 receptor accessory protein like 1)
- WASF2 (WASP family member 2)
- PAFAH1B1 (platelet activating factor acetylhydrolase 1b regulatory subunit 1)
- SEPTIN7 (septin 7)
- EFNA5 (ephrin A5)
- RPL4 (ribosomal protein L4)
- PNISR (PNN interacting serine and arginine rich protein)
- TMEM123 (transmembrane protein 123)
- NPR2 (natriuretic peptide receptor 2)
- RASSF8 (Ras association domain family member 8)
- OGA (O-GlcNAcase)
- ARID4B (AT-rich interaction domain 4B)
- FOXK1 (forkhead box K1)
- IFIH1 (interferon induced with helicase C domain 1)
- WDR45B (WD repeat domain 45B)
- PKM (pyruvate kinase M1/2)
- EPHA4 (EPH receptor A4)
- STRN3 (striatin 3)
- TFRC (transferrin receptor)
- UBE2D2 (ubiquitin conjugating enzyme E2 D2)
- SP100 (SP100 nuclear body protein)
- MEMO1 (mediator of cell motility 1)
- BMERB1 (bMERB domain containing 1)
- TIMP2 (TIMP metallopeptidase inhibitor 2)
- RPL11 (ribosomal protein L11)
- ALDH7A1 (aldehyde dehydrogenase 7 family member A1)
- TMEM41B (transmembrane protein 41B)
- RERE (arginine-glutamic acid dipeptide repeats)
- RPS20 (ribosomal protein S20)
- TNS3 (tensin 3)
- ASH1L (ASH1 like histone lysine methyltransferase)
- RPL37 (ribosomal protein L37)
- KPNB1 (karyopherin subunit beta 1)
- MATR3 (matrin 3)
- SEMA3C (semaphorin 3C)
- RPS14 (ribosomal protein S14)
- RHEB (Ras homolog, mTORC1 binding)
- SMARCC1 (SWI/SNF related BAF chromatin remodeling complex subunit C1)
- SPRY4 (sprouty RTK signaling antagonist 4)
- RPS28 (ribosomal protein S28)
- BMPR2 (bone morphogenetic protein receptor type 2)
- CCT4 (chaperonin containing TCP1 subunit 4)
- RPS25 (ribosomal protein S25)
- TRA2A (transformer 2 alpha homolog)
- NF1 (neurofibromin 1)
- MARCHF6 (membrane associated ring-CH-type finger 6)
- HIBADH (3-hydroxyisobutyrate dehydrogenase)
- RIGI (RNA sensor RIG-I)
- THSD4 (thrombospondin type 1 domain containing 4)
- LUC7L3 (LUC7 like 3 pre-mRNA splicing factor)
- TBCA (tubulin folding cofactor A)
- RPLP2 (ribosomal protein lateral stalk subunit P2)

Set: ML264_MIA PaCa-2
ML264 perturbation in MIA PaCa-2 cell line (Tahoe Therapeutics)
